Organism: Homo sapiens
Source: Harmonizome dataset Tahoe Therapeutics Tahoe 100M Perturbation Atlas
Set type: drug perturbation
Association: gene-drug perturbation associations by differential expression of gene following drug perturbation
Measurement: gene expression by RNA-seq

Increased expression (100):
- IGF1R (insulin like growth factor 1 receptor)
- TXNRD1 (thioredoxin reductase 1)
- RBM47 (RNA binding motif protein 47)
- MGAT5 (alpha-1,6-mannosylglycoprotein 6-beta-N-acetylglucosaminyltransferase)
- MUC16 (mucin 16, cell surface associated)
- SMOC1 (SPARC related modular calcium binding 1)
- MAP4K4 (mitogen-activated protein kinase kinase kinase kinase 4)
- MYO1E (myosin IE)
- SLC5A3 (solute carrier family 5 member 3)
- AKAP12 (A-kinase anchoring protein 12)
- HSP90AA1 (heat shock protein 90 alpha family class A member 1)
- MMAB (metabolism of cobalamin associated B)
- MYOF (myoferlin)
- DYNC1H1 (dynein cytoplasmic 1 heavy chain 1)
- CRIM1 (cysteine rich transmembrane BMP regulator 1)
- GULP1 (GULP PTB domain containing engulfment adaptor 1)
- SMURF1 (SMAD specific E3 ubiquitin protein ligase 1)
- CLIP1 (CAP-Gly domain containing linker protein 1)
- PRELID2 (PRELI domain containing 2)
- FNDC3A (fibronectin type III domain containing 3A)
- CD55 (CD55 molecule (Cromer blood group))
- BRD2 (bromodomain containing 2)
- UBR4 (ubiquitin protein ligase E3 component n-recognin 4)
- AKAP9 (A-kinase anchoring protein 9)
- AKR1C2 (aldo-keto reductase family 1 member C2)
- MAN2A1 (mannosidase alpha class 2A member 1)
- GDA (guanine deaminase)
- INTS6 (integrator complex subunit 6)
- CYP3A5 (cytochrome P450 family 3 subfamily A member 5)
- ZC3HAV1 (zinc finger CCCH-type containing, antiviral 1)
- LYN (LYN proto-oncogene, Src family tyrosine kinase)
- SOS1 (SOS Ras/Rac guanine nucleotide exchange factor 1)
- LAMC2 (laminin subunit gamma 2)
- IMMP2L (inner mitochondrial membrane peptidase subunit 2)
- B4GALNT3 (beta-1,4-N-acetyl-galactosaminyltransferase 3)
- WTAP (WT1 associated protein)
- FUS (FUS DNA/RNA binding protein)
- STS (steroid sulfatase)
- MAFK (MAF bZIP transcription factor K)
- DPYD (dihydropyrimidine dehydrogenase)
- TBC1D22A (TBC1 domain family member 22A)
- ITGA2 (integrin subunit alpha 2)
- CAB39 (calcium binding protein 39)
- IL1RN (interleukin 1 receptor antagonist)
- AKR1C1 (aldo-keto reductase family 1 member C1)
- SLC12A7 (solute carrier family 12 member 7)
- SAMD12 (sterile alpha motif domain containing 12)
- MAST4 (microtubule associated serine/threonine kinase family member 4)
- PTPRM (protein tyrosine phosphatase receptor type M)
- RAB1A (RAB1A, member RAS oncogene family)
- PPP1R10 (protein phosphatase 1 regulatory subunit 10)
- LMO7 (LIM domain 7)
- P3H2 (prolyl 3-hydroxylase 2)
- CDH11 (cadherin 11)
- PPP2R2C (protein phosphatase 2 regulatory subunit Bgamma)
- CD109 (CD109 molecule)
- ZSWIM6 (zinc finger SWIM-type containing 6)
- VCL (vinculin)
- YWHAG (tyrosine 3-monooxygenase/tryptophan 5-monooxygenase activation protein gamma)
- MAPK8 (mitogen-activated protein kinase 8)
- ANKIB1 (ankyrin repeat and IBR domain containing 1)
- CDH13 (cadherin 13)
- SPG7 (SPG7 matrix AAA peptidase subunit, paraplegin)
- GMDS (GDP-mannose 4,6-dehydratase)
- SNTB1 (syntrophin beta 1)
- PSME4 (proteasome activator subunit 4)
- NPC1 (NPC intracellular cholesterol transporter 1)
- IER2 (immediate early response 2)
- DDIT3 (DNA damage inducible transcript 3)
- CCPG1 (cell cycle progression 1)
- MB21D2 (Mab-21 domain containing 2)
- ARGLU1 (arginine and glutamate rich 1)
- TMEM45B (transmembrane protein 45B)
- SERPINE2 (serpin family E member 2)
- MAP3K9 (mitogen-activated protein kinase kinase kinase 9)
- C3orf52 (chromosome 3 open reading frame 52)
- TCP11L2 (t-complex 11 like 2)
- ATF3 (activating transcription factor 3)
- ITGA3 (integrin subunit alpha 3)
- USP43 (ubiquitin specific peptidase 43)
- TACC2 (transforming acidic coiled-coil containing protein 2)
- RAI1 (retinoic acid induced 1)
- GRAMD2B (GRAM domain containing 2B)
- PI4KA (phosphatidylinositol 4-kinase alpha)
- ATF6 (activating transcription factor 6)
- TRAPPC9 (trafficking protein particle complex subunit 9)
- TC2N (tandem C2 domains, nuclear)
- INO80 (INO80 complex ATPase subunit)
- MAML3 (mastermind like transcriptional coactivator 3)
- FNBP4 (formin binding protein 4)
- USP53 (ubiquitin specific peptidase 53)
- SQSTM1 (sequestosome 1)
- DDX60L (DExD/H-box 60 like)
- AHNAK2 (AHNAK nucleoprotein 2)
- SETX (senataxin)
- MARK4 (microtubule affinity regulating kinase 4)
- AAK1 (AP2 associated kinase 1)
- IGF2BP2 (insulin like growth factor 2 mRNA binding protein 2)
- LAMB3 (laminin subunit beta 3)
- UBN1 (ubinuclein 1)

Decreased expression (100):
KRT17 GAPDH NDRG1 VIM RPS6 PTMA STC1 IGFBP3 TMSB10 POTEF EIF1 MCL1 RPS19 B2M EEF2 PITPNC1 RPLP1 HLA-B NAMPT ANKRD12 GBE1 PKM ATP2C2 ENO1 MT2A
RPS12 LDHA FTH1 FTL PLOD2 CEMIP PTPN12 RTN4 RPL31 LMAN1 ERO1A RPL8 NKD1 BNIP3L ZNF292 COL6A3 TPT1 ERRFI1 PGK1 ANXA1 RPLP0 HNRNPU RPL9 PABPC1 SRSF11
SLC7A2 DOCK5 FN1 RPL15 GOLGB1 RPS5 SLC38A1 RPL11 GOLGA4 AGO3 PDE4D ACTG1 BTG1 SPARC KLF5 PTK2 RPL37A ESYT2 BZW1 USP33 CORO1C RPL23 PATJ MYCBP2 RPLP2
RPS20 SDC4 GNAS LRBA FOXO3 PLAUR P4HA1 RBCK1 KDM7A STAU1 RBM25 MAP3K2 DDIT4 RPS8 PPP2R2A ROBO2 CALR CXCL8 BIRC6 HNRNPC SPRED2 DNAJC1 VEZT SND1 NIPBL

Gene set: S-Adenosyl-L-methionine (disulfate tosylate)_NCI-H2122
S-Adenosyl-L-methionine (disulfate tosylate) perturbation in NCI-H2122 cell line (Tahoe Therapeutics)
